# FLOT1

Organism: Homo sapiens
Source: CM4AI KOLF21J CRISPRi Gene Perturbation Atlas, Harmonizome

Up-regulated genes (231):
ABCF2, AKR1B15, AMOTL2, ANGPTL8, ANKRD2, ANXA13, APOF, ARHGEF39, ARL5C, ART1, ASB4, ATP4B, ATP6V0C, AVPR1B, B4GALNT1, BLK, BRDT, C10orf105, C10orf71, C11orf97, C17orf78, C1GALT1C1L, C1QTNF9B, C7orf57, CACNA1S,
CAPRIN1, CCDC9B, CD3D, CD8A, CDC42BPB, CDH17, CDH5, CDRT15, CEBPE, CELA2A, CEP152, CER1, CFHR4, CFTR, CIMIP2A, CLDN2, CLXN, CNGB1, COL19A1, COMP, COMTD1, COPS9, COX4I2, CRIPTO, CRTAM,
CST11, CTXND1, CYP2C9, DAW1, DEFB124, DMTN, DNHD1, DUOX2, EDF1, EN1, EPS15, EREG, ERICH3, ERMAP, ERVV-2, ETNK1, ETV3L, EZHIP, FAM221B, FAM228A, FAM240C, FAM3D, FAM9B, FATE1, FGF17,
FRG2C, FRK, GABRD, GARIN6, GASK1B, GHRL, GLOD5, GNG10, GNG13, GNLY, GPR25, GPR62, GRAMD4, GSK3B, GYPB, H2BC3, HAMP, HAUS8, HBA2, HKDC1, HSPA9, ICAM2, IGSF3, IL17REL, IL1B,
ISL2, ITPR2, KCNH8, KCNK9, KHDC3L, KLHL6, KLK15, KLK3, MAB21L3, MAGI2, MEFV, MGAM2, MGAT3, MIER2, MKS1, MYF6, MYMX, MYO3A, NCF1, NDRG3, NEFM, NFE2L1, NFKBIA, NKX2-5, NMUR1,
NMUR2, NOX1, NPB, NSF, NTAN1, NTRK1, NUDCD3, NUP62, NXNL1, OR10A2, OR13A1, OTC, OXGR1, PAQR9, PAX4, PCDHB12, PCDHGB5, PDE1B, PITX3, PLAA, POPDC2, POU3F2, PRODH2, PRRX1, PRSS51,
PSMD4, PSTK, PTGER1, PTPRT, PTX3, RAB21, RAB3GAP2, RAB40AL, RAET1E, RB1CC1, RBBP8NL, RBP1, RGCC, RNASE9, ROBO4, RSPH10B, RSPO1, S100Z, SBSN, SCNN1D, SCNN1G, SIRPA, SLC12A3, SLC17A8, SLC22A10,
SLC22A17, SLC26A1, SLC6A17, SLC6A2, SLC9A1, SMC5, SMIM17, SMIM31, SPATS1, SPDYE2B, SPINT3, SPMIP1, SPMIP11, SRGN, SSTR5, ST6GALNAC2, STRA8, TACSTD2, TAS2R50, TCN1, TEKTL1, TEX46, TGM4, TLE5, TLR4,
TMCO2, TMEM235, TMEM266, TMPRSS11F, TNIP3, TPPP3, TPTE, TREML2, TRIM77, TRPC5OS, TRPV6, TTBK2, TUBB1, ULBP3, UMOD, UPB1, UQCC4, VSIG2, VTI1A, VWA7, WDR55, WFDC6, YIPF7, YLPM1, YY1,
ZBTB25, ZGRF1, ZNF256, ZNF541, ZNF705D, ZSCAN5B
